Organism: Homo sapiens
Source: Enrichr library LINCS L1000 Chem Pert
Set type: genes differentially expressed after treatment with a drug or compound
Resource: https://clue.io/

Up-regulated or higher (103):
AAGAB AAK1 ADCY2 ADH5 ADM ADRA2A ADRA2B AKAP13 AKAP8 AKR1C2 ANP32A ARHGAP33 ARHGAP35 ARID5A ASRGL1 ATF1 ATP6V0C ATXN10 AURKA B9D2 BCKDK BCL10 BIRC3 BTBD3 BTF3P11
BUB1 C2CD5 C5 CA14 CAPN6 CARMIL1 CCDC22 CCDC25 CCDC81 CCL25 CCND1 CCT8L2 CCZ1 CD33 CD53 CD55 CDH3 CEP76 CLDN7 CLPP COL8A2 COPS7A CORIN CORT CSHL1
CTBP2 CYP2W1 DBH DCAF10 DCUN1D2 DNAH9 DNMT3L DOCK6 DOCK9 DPT DRD2 DYNC2LI1 EN1 EPOR FAM13B FBXL12 FBXO9 FOXRED2 FUT9 GDI2 GFAP GPRASP3 GRID2 GYS1 GZMK
HEMK1 HHLA1 HNRNPH3 HSBP1 KRT10 KRT12 MAIP1 MAPRE3 MNAT1 MVB12B NOS3 NR0B2 NRF1 OGT PIP4K2B PPFIBP2 PRKAG2 PTBP2 PTK2B RBM15B REX1BD SLC27A3 SNCA SOX4 TRAPPC3
UBE2C UBQLN2 XK

Down-regulated or lower (77):
- ABCE1 (ATP binding cassette subfamily E member 1)
- ABL1 (ABL proto-oncogene 1, non-receptor tyrosine kinase)
- ACRV1 (acrosomal vesicle protein 1)
- ADA (adenosine deaminase)
- ADCY9 (adenylate cyclase 9)
- AHCYL2 (adenosylhomocysteinase like 2)
- AKR1C1 (aldo-keto reductase family 1 member C1)
- ALDOA (aldolase, fructose-bisphosphate A)
- ANKRA2 (ankyrin repeat family A member 2)
- ANO10 (anoctamin 10)
- API5 (apoptosis inhibitor 5)
- ARPC2 (actin related protein 2/3 complex subunit 2)
- ASGR1 (asialoglycoprotein receptor 1)
- ATP5MJ (ATP synthase membrane subunit j)
- ATP6V0A1 (ATPase H+ transporting V0 subunit a1)
- CALCRL (calcitonin receptor like receptor)
- CAPN10 (calpain 10)
- CASQ2 (calsequestrin 2)
- CCL5 (C-C motif chemokine ligand 5)
- CCND3 (cyclin D3)
- CDC16 (cell division cycle 16)
- CDC42BPA (CDC42 binding protein kinase alpha)
- CELF2 (CUGBP Elav-like family member 2)
- CEP170 (centrosomal protein 170)
- CHD8 (chromodomain helicase DNA binding protein 8)
- CLDN11 (claudin 11)
- CLSTN1 (calsyntenin 1)
- CNOT3 (CCR4-NOT transcription complex subunit 3)
- CNOT8 (CCR4-NOT transcription complex subunit 8)
- COL10A1 (collagen type X alpha 1 chain)
- COL11A2 (collagen type XI alpha 2 chain)
- COPS8 (COP9 signalosome subunit 8)
- CRISP3 (cysteine rich secretory protein 3)
- CRK (CRK proto-oncogene, adaptor protein)
- CSGALNACT2 (chondroitin sulfate N-acetylgalactosaminyltransferase 2)
- CUL4B (cullin 4B)
- DEGS1 (delta 4-desaturase, sphingolipid 1)
- DKC1 (dyskerin pseudouridine synthase 1)
- DPF2 (double PHD fingers 2)
- DUSP4 (dual specificity phosphatase 4)
- EED (embryonic ectoderm development)
- EID1 (EP300 interacting inhibitor of differentiation 1)
- ELAVL1 (ELAV like RNA binding protein 1)
- EPHX2 (epoxide hydrolase 2)
- FOLH1 (folate hydrolase 1)
- GM2A (ganglioside GM2 activator)
- GMDS (GDP-mannose 4,6-dehydratase)
- GUCY1A2 (guanylate cyclase 1 soluble subunit alpha 2)
- GYG2 (glycogenin 2)
- HSPH1 (heat shock protein family H (Hsp110) member 1)
- IFI44L (interferon induced protein 44 like)
- IGFALS (insulin like growth factor binding protein acid labile subunit)
- IL16 (interleukin 16)
- IL1R1 (interleukin 1 receptor type 1)
- ITSN1 (intersectin 1)
- KAZN (kazrin, periplakin interacting protein)
- KIF14 (kinesin family member 14)
- LINC01565 (long independently transcribed non-coding RNA 1565)
- MELK (maternal embryonic leucine zipper kinase)
- NAXD (NAD(P)HX dehydratase)
- NOTCH1 (notch receptor 1)
- NPR2 (natriuretic peptide receptor 2)
- NRG1 (neuregulin 1)
- OR10J1 (olfactory receptor family 10 subfamily J member 1)
- POP4 (POP4 ribonuclease P/MRP subunit)
- PPIL2 (peptidylprolyl isomerase like 2)
- PUF60 (poly(U) binding splicing factor 60)
- RASGRF1 (Ras protein specific guanine nucleotide releasing factor 1)
- RNMT (RNA guanine-7 methyltransferase)
- RPL39L (ribosomal protein L39 like)
- SNX6 (sorting nexin 6)
- SPAG7 (sperm associated antigen 7)
- STK10 (serine/threonine kinase 10)
- TEP1 (telomerase associated protein 1)
- TEX41 (testis expressed 41)
- TUBB6 (tubulin beta 6 class V)
- ZNF862 (zinc finger protein 862)

Gene set: CPC006 MDST8 6H-BRD-K43620258-80.0
